YPEL4
Homo sapiens, CM4AI KOLF21J CRISPRi Gene Perturbation Atlas, Harmonizome

Up-regulated genes (263):
AADACL4, SLC17A8, SH2D4B, HMGA1, JOSD2, CYP2F1, GPR34, SLC6A1, SCN10A, INSC, TMPRSS12, BCAS1, HCLS1, MYZAP, SYT15, COL17A1, GARS1, BTNL9, B3GNT3, RFPL2, SLC2A7, F7, SPI1, TNNC1, TPP1,
KRTAP13-4, PON1, LTBP2, ASNS, FXYD2, FMO2, PLPPR3, PALMD, TXNRD2, LHX6, PPEF2, ZNF45, CHCHD2, SLA2, DDTL, SLC29A4, TXN2, SPATA31G1, SPACA9, PCK1, RNF39, TMED8, SPAAR, MAPK15, FNIP2,
PRG4, OR4D1, LDHC, AADACL3, NR1I3, TCERG1, LST1, HSPBAP1, CREM, PCDHB14, LYST, FAM240A, EPHA3, COL6A6, APMAP, CSRNP2, C8orf90, PTH2R, MUC5B, OPN1SW, CRCP, GYPE, RRP9, KTI12, MOS,
TSKS, KCNIP3, SHISA7, HELLS, ADAM32, PPIP5K1, GC, CFAP107, GDPD5, CXCL16, CFAP73, TRIM52, DUXB, HLA-DQB1, CIMAP2, GALNT5, ARMCX6, ITGAM, LCN2, GOLGA6C, ZDHHC9, SH2B3, SHC2, VEGFA, SLC28A1,
MYO1G, CCNE2, HEPACAM, FBXO39, ALS2CL, CIST1, NMUR2, HBD, CARD6, SIRPB2, HMGCLL1, SERPINI2, FCER1G, MYT1L, CHIT1, RPA4, EPHA5, PPP1R3D, P2RX1, PNMA8B, IAPP, IL2RA, SEC11A, SACK1A, TRIM72,
ZNF296, TP53I13, LTB4R2, CBLIF, SBK2, ABCC9, NUDT21, TM4SF4, CHRNB3, LGALS12, G0S2, IHO1, SPMAP2L, ENTPD3, MEOX2, CNTN2, SERPINF2, ANKRD62, RHEX, NUDT15, FBXO38, ZNF572, USP50, SRP14, NYAP1,
PCDHGA2, ABCA13, PEX2, OR2L5, ALDH3A1, FKBP1C, IRAK3, NTAN1, HACD4, KIF12, GYPB, PRKCB, OVOL3, PTPRC, ADGRG3, ZNF534, HSD11B1L, VSTM1, SUSD2, PXT1, GDPD4, SLC6A2, MIP, VRK2, HLA-B,
TUBB8, NPTN, ANKRD2, IMPG1, HLX, MLANA, PTAFR, COL6A1, SCNN1A, MCU, CCDC177, CDC20B, COPB1, TCF3, PSAPL1, SIX1, XCL1, SPINK14, MAMLD1, C1QL2, TEX12, CDHR4, GPR12, POMC, ACTL8,
CFAP99, UNC45A, ZNF880, ORM2, CNNM1, SF1, KLHL24, APOD, MIEF2, BBLN, ANKRD61, CES5A, ETV2, TNFAIP3, FGF8, CRH, OR52N2, C7orf25, SCRT2, EIF2B1, JAM3, P2RX3, TBX20, VRK1, CEP295NL,
SYT15B, PCDHA1, C1orf122, IGSF6, PCSK7, TSPAN16, CALY, CFAP119, POU2F1, NPIPA7, THEM6, CCDC78, HLA-G, TSLP, PTPN2, CD300A, RGPD4, SLC3A2, ANKRD20A1, PSKH2, N4BP2L1, FNDC11, LY6G5C, NPIPA5, ANKRD63,
POSTN, RPL8, COQ8B, SLC52A1, DENND4B, ACAN, PRB4, GTF2F2, INKA1, TTBK1, GHRH, DPEP2, PCDHA3
